Organism: Homo sapiens
Source: Enrichr library RummaGEO DrugPerturbations 2025
Set type: genes differentially expressed after treatment with a drug or compound
Resource: https://rummageo.com/

Up-regulated or higher (233):
LRP11, SCAMP3, SLC38A1, MACROD1, EPGN, DNASE1L1, CERCAM, TSPAN13, NQO1, EIF4A2, P2RX5, WNK4, SEZ6L2, CRAT, NXNL1, IGFBP3, GSDME, GPC1, CD46, ZFP36L1, APCDD1L, IFT27, ERMP1, TRPC1, WNT2B,
CCNG1, GLB1, P4HA2, PCCB, NPC1, OXTR, KCNAB2, DKK3, LXN, RUSC2, KLHL5, RGMB, PCDHA4, NR1D2, HLA-A, SFTPD, SEL1L3, CRISPLD2, VASH1, PLD3, ULK2, RARG, TRNP1, TIMP1, MKNK2,
ADAMTS2, SPRY4, BTG2, F2RL2, AP1G2, ITGB3, ATG9A, MACIR, CALU, UBL4A, UGDH, TKT, MRC2, LOX, COL4A2, TMEM214, TBC1D25, BMP1, LARS1, RELN, NLRP1, CMBL, CFLAR, ADAMTSL4, AHCYL1,
RHOQ, KBTBD11, TRPC4, EVA1C, LOC102724428, GRAMD1C, PACS2, ACAD11, NMT2, DUSP5, RBMS3, ITGB1, ARHGAP23, SQSTM1, TMEM245, KDELR3, DGKA, ABCC1, KIAA0513, SSPN, TNFRSF10B, H6PD, NDEL1, DCAF10, HLA-B,
SRXN1, PGGHG, ITGA5, CD47, PTGR1, SFTPA2, BCL6, MRLN, TRAPPC9, RGL2, HMGA1, IL32, KIRREL3, ADARB1, TGM2, B2M, STXBP1, ASPH, MGST1, BDKRB2, PPP3CA, NBR1, P3H3, SEMA3F, TBC1D16,
KCNH8, SERPINB9, FGFRL1, MAOA, CIBAR2, SH3RF1, CUL9, EPHX1, GAD2, SEC14L2, FAM114A1, CD59, SLC6A6, APP, LOXL2, MELTF, ABCA2, ENDOD1, TIMP3, EPAS1, HLA-E, AK4, SLC4A7, CD68, CCDC80,
SRPX2, SPATS2, MANBA, IGFBP4, IL13RA1, BTRC, FUT9, CD274, TINAGL1, PDGFB, VMP1, DOK7, HDLBP, AOX1, CYBRD1, FSTL1, ACSS2, LTBP1, HTATIP2, PTCD3, PAPSS2, THBS2, TSC22D3, SLC14A1, GALNT18,
BCAM, SC5D, GPRC5A, ZNF185, OLR1, SEC22B, ZFAND3, GABARAPL1, NUCB1, GALNT5, PTPRS, RASD1, GRID1, TRIM22, FOXO1, MAP3K6, TAPBP, CRELD1, PACS1, LTBP3, LGALS3BP, NFE2L3, PTPRM, LMAN1, ICAM1,
CBFA2T2, MYO15B, SLC50A1, SLC25A43, COL16A1, NBAS, SLC16A12, SKAP2, GALE, EGR1, ANKRD30BL, TXNRD1, HIF1A, MMP9, APLP2, TXNIP, CUL4B, UBA7, KLHL36, FCHSD2, MPPE1, MEGF6, AP1S1, RRM2B, KLF9,
AEBP1, NTN4, ZNF337, RNF216, NISCH, COL8A2, DYNLT1, TFPI2

Down-regulated or lower (274):
EZR, EIF5, CCNB2, TIMELESS, SGO2, DDX39A, SWAP70, PCDH18, YWHAB, CDCA2, HSPA8, LIMS1, TYMS, CDC5L, NDST1, EDN1, HNRNPM, CDC42EP3, CENPU, ARHGAP18, DHX9, ACAA1, SNX5, CCT6A, TM9SF1,
GLIPR1, RFWD3, PTBP1, NASP, DDIAS, NHSL1, TRA2A, NDC80, TADA2A, DHFR, SKA3, PTX3, ZWINT, CDC6, SHISA3, SHCBP1, CCNB1, LRP6, EIF4G2, SRSF1, CANX, H3-3B, CDC45, TEX10, TENT5B,
S100A10, HNRNPU, SRSF6, CCDC82, TPX2, MTDH, BRMS1L, HNRNPF, MCM5, H3-5, DLGAP5, SACK1D, NUCKS1, KIF23, SUPT16H, STMN3, DDX39B, AURKA, TOP3A, KLHL4, RFC3, NCAPH, NRP1, PRR11, RRM2,
CCAR2, WDHD1, HNRNPD, SUPT6H, ATP6V1C1, PLAU, CENPL, PSIP1, PPP6R3, SLC12A2, UBE2C, HGH1, SF3A1, CDCA5, RGS4, KPNB1, POLR1A, SYNPO, KIF15, RRM1, CLSPN, TUBA1B, DNAJA1, AP4S1, RNF40,
TROAP, NONO, SMC4, GABRP, CALM3, CDH2, CEMIP2, BRCA2, ECT2, EZH2, DNAJC3, CNOT7, NCAPG2, TUBA1A, CAVIN2, SLC19A1, SH3BP4, MCM4, POLE3, KIF4A, MYBL2, PPP4R1, UBR7, MCM3, HJURP,
PCNA, TFDP1, KNTC1, NOX4, CAV1, HSPA13, EXO1, NUSAP1, PRPF38A, GDAP1, LPIN1, TUBA1C, RHNO1, SPTBN5, HNRNPH1, CRYBG1, SYNCRIP, FAM13B, NUAK1, KIF20A, CENPN, ANP32E, YWHAQ, DNMT1, CEP55,
ARHGAP9, API5, SREBF1, SRRT, TUBB, FAM111B, TUBB4B, PLCL1, MYH10, SRSF2, SPAG5, ANLN, GINS4, MCM7, FEN1, NCAPD2, TOP2A, CDCA8, ACIN1, MASTL, SLC4A2, RAB33B, CHERP, ZNF703, NES,
LMNB1, SOX17, C11orf58, ELOA, CKAP2L, HSPD1, VIPR1, SEMA3D, MSH6, C1QBP, SMC3, CDCA3, HNRNPA3, BAG1, AURKB, PAF1, KIF22, KPNA2, KIF11, SYT12, UTP25, KIF2C, CDK2, PARP1, HNRNPK,
FBXO5, RACGAP1, UTP14A, TEDC1, HNRNPA2B1, HMMR, CDC20, NREP, CENPF, HMGB1, PRP4K, RBM4B, ADPGK, TPM3, GSTCD, PGK1, PLK1, TUBGCP2, OXCT1, AMIGO2, MTFR2, DEPDC1, MYADM, BIRC5, CCNA2,
H2AX, INCENP, TMPO, KIFC1, HIPK4, HSPH1, BUB1B, EIF4G1, KIF20B, YWHAG, UNC5B, SPSB1, MCAM, MKI67, CNN2, ABCB8, ZC3H4, NETO2, TNIK, RAD21, FRMD4A, CYB5B, BUB1, TACC3, ARHGEF3,
DPYSL3, RBMX, PBK, CD2BP2, NOP56, VOPP1, NCAPG, ST6GAL2, H2AZ1, ARHGAP11A, SULT2B1, VPS72, SKA1, HNRNPDL, CAP1, THOC1, TP53, UHRF1, LMCD1, CLN6, LBR, CHAMP1, FBXL13, CIP2A

Set: GSE233679 12 V 13 NICOTINAMIDE HUMAN
Study: GSE233679
